Organism: Mus musculus
Source: Enrichr library SysMyo Muscle Gene Sets
Set type: genes differentially expressed in disease samples or models against controls
Resource: http://sys-myo.rhcloud.com/

Up-regulated or higher (138):
2410006H16Rik, Aars1, Adamtsl5, Ago2, Ak4, Aldh18a1, Aldoa, Apba3, Aprt, Aqp8, Asns, Baiap2l1, Bax, BC051019, Bcl2, Bdnf, Bex1, Bok, Bsg, C1qbp, Ccn1, Cct7, Cdh1, Cdkn1a, Cep170b,
Chlsn, Clic5, Cnksr3, Cpeb1, Ctla2a, Cyb5r1, Degs1, Dhrs13, Dhx37, Dph5, Eda2r, Ednrb, Egln3, Eif2b3, Eif3h, Emcn, Eprs1, Ero1a, Fam162a, Flt1, Flt4, Gars1, Gdf15, Gfer, Gja4,
Gnl3, Gpihbp1, Grhpr, Grip1, Gsto1, Hprt1, Iars1, Igfbp1, Ipo5, Itga1, Jmjd6, Kctd12b, Kctd16, Kctd6, Kdm3a, Kdr, Lrrc2, Map2k1, Mcrip1, Mettl1, Mgarp, Mthfd2, Mtmr11, Nhp2, Nmrk2,
Noc2l, Myc, Nop14, Notch4, Nppa, Nppb, Nr1d1, Nrap, Nrarp, Nsun2, Nus1, Odc1, Optn, Otulin, P3h2, Pdk1, Pfkl, Pfkp, Pgrmc2, Plcxd2, Pno1, Polr1d, Ppa1, Ppp1r15a, Pus1,
Rasl11b, Rgcc, Rhbdd1, Rhod, Rnf113a1, Sars1, Scarb1, Serpini1, Shmt2, Slc12a2, Slc16a6, Slc2a1, Slc7a5, Smad1, Snap47, Sox18, Stc1, Steap4, Strap, Tbrg4, Tgm2, Timmdc1, Tmem204, Tnfaip8l1, Tnfrsf12a,
Tpi1, Trib3, Trmt1, Tspan4, Ubxn1, Ugp2, Ulk3, Vegfa, Wdfy1, Xpot, Ydjc, Znhit6, Zpr1

Gene set: MGS843 Murine age2wk cardiomyocyte Tfr1 KO v WT GSE68745
Study: GSE68745
